Gene set: Liver RNA M45 Module (Darkorange2) PMID26900923
Species: Mus musculus
Database: Enrichr library HDSigDB Mouse 2021
Study: PMID:26900923
Set type: gene signatures collected for Huntington's disease research
Resource: https://www.hdinhd.org/

Genes (82):
- Aadat (aminoadipate aminotransferase)
- Acot11 (acyl-CoA thioesterase 11)
- Acss3 (acyl-CoA synthetase short-chain family member 3)
- Acy3 (aminoacylase 3)
- Aldh1a7 (aldehyde dehydrogenase family 1, subfamily A7)
- Ap4b1 (adaptor-related protein complex AP-4, beta 1)
- Brcc3 (BRCA1/BRCA2-containing complex, subunit 3)
- Bzw1 (basic leucine zipper and W2 domains 1)
- Cilk1 (ciliogenesis associated kinase 1)
- Cog4 (component of oligomeric golgi complex 4)
- Cux1 (cut-like homeobox 1)
- Cyb5d2 (cytochrome b5 domain containing 2)
- Cyb5r4 (cytochrome b5 reductase 4)
- Dars2 (aspartyl-tRNA synthetase 2 (mitochondrial))
- Ddo (D-aspartate oxidase)
- Dhrs1 (dehydrogenase/reductase 1)
- Dpy19l3 (dpy-19 like C-mannosyltransferase 3)
- Dtx3l (deltex 3-like, E3 ubiquitin ligase)
- Ei24 (etoposide induced 2.4 mRNA)
- Entpd4 (ectonucleoside triphosphate diphosphohydrolase 4)
- Fam185a (family with sequence similarity 185, member A)
- Fam81a (family with sequence similarity 81, member A)
- Fastkd2 (FAST kinase domains 2)
- Fbxo36 (F-box protein 36)
- Galk2 (galactokinase 2)
- Gfm2 (G elongation factor, mitochondrial 2)
- Hps5 (HPS5, biogenesis of lysosomal organelles complex 2 subunit 2)
- Hsd17b12 (hydroxysteroid (17-beta) dehydrogenase 12)
- Ift172 (intraflagellar transport 172)
- Ipo8 (importin 8)
- Katnal1 (katanin p60 subunit A-like 1)
- Kdm1b (lysine (K)-specific demethylase 1B)
- Kif13a (kinesin family member 13A)
- Kmo (kynurenine 3-monooxygenase)
- Map3k13 (mitogen-activated protein kinase kinase kinase 13)
- Mettl8 (methyltransferase 8, methylcytidine)
- Mpzl3 (myelin protein zero-like 3)
- Mrps5 (mitochondrial ribosomal protein S5)
- Nbas (neuroblastoma amplified sequence)
- Nbr1 (NBR1, autophagy cargo receptor)
- Nfs1 (nitrogen fixation gene 1 (S. cerevisiae))
- Nsun3 (NOL1/NOP2/Sun domain family member 3)
- Odr4 (odr4 GPCR localization factor homolog)
- Oxnad1 (oxidoreductase NAD-binding domain containing 1)
- Oxr1 (oxidation resistance 1)
- Pafah1b1 (platelet-activating factor acetylhydrolase, isoform 1b, subunit 1)
- Pafah2 (platelet-activating factor acetylhydrolase 2)
- Paip2b (poly(A) binding protein interacting protein 2B)
- Pdxdc1 (pyridoxal-dependent decarboxylase domain containing 1)
- Pex1 (peroxisomal biogenesis factor 1)
- Pgap2 (post-GPI attachment to proteins 2)
- Phf6 (PHD finger protein 6)
- Phkb (phosphorylase kinase beta)
- Pmpca (peptidase (mitochondrial processing) alpha)
- Ptcd3 (pentatricopeptide repeat domain 3)
- Pus10 (pseudouridylate synthase 10)
- Pvt1 (Pvt1 oncogene)
- Rhbdd1 (rhomboid domain containing 1)
- Rngtt (RNA guanylyltransferase and 5'-phosphatase)
- Sacm1l (SAC1 suppressor of actin mutations 1-like (yeast))
- Scrn3 (secernin 3)
- Sec14l4 (SEC14-like lipid binding 4)
- Sec16b (SEC16 homolog B, endoplasmic reticulum export factor)
- Slc22a3 (solute carrier family 22 (organic cation transporter), member 3)
- Slc25a15 (solute carrier family 25 (mitochondrial carrier ornithine transporter), member 15)
- Slc9d1 (solute carrier family 9 member D1)
- Smyd1 (SET and MYND domain containing 1)
- Snap23 (synaptosomal-associated protein 23)
- Srr (serine racemase)
- Tafa5 (TAFA chemokine like family member 5)
- Tasp1 (taspase, threonine aspartase 1)
- Tbcd (tubulin-specific chaperone d)
- Tm9sf4 (transmembrane 9 superfamily member 4)
- Trmt10a (tRNA methyltransferase 10A)
- Ube2e1 (ubiquitin-conjugating enzyme E2E 1)
- Ube4a (ubiquitination factor E4A)
- Ugt3a2 (UDP glycosyltransferases 3 family, polypeptide A2)
- Vps36 (vacuolar protein sorting 36)
- Wdr36 (WD repeat domain 36)
- Yme1l1 (YME1-like 1 (S. cerevisiae))
- Zdhhc21 (zinc finger, DHHC domain containing 21)
- Zmpste24 (zinc metallopeptidase, STE24)
